Set: BRD-K60067222_-666_MCF7_6.0_h_10.0_um
Species: Homo sapiens
Database: Harmonizome dataset LINCS L1000 CMAP Signatures of Differentially Expressed Genes for Small Molecules
Set type: small molecule perturbation
Association: gene-small molecule associations by differential expression of gene following small molecule perturbation
Measurement: gene expression by L1000 assay

Increased expression (95):
- 1060P11.3
- ACE2 (angiotensin converting enzyme 2)
- ADGRF5 (adhesion G protein-coupled receptor F5)
- ALOX5AP (arachidonate 5-lipoxygenase activating protein)
- ARHGAP29 (Rho GTPase activating protein 29)
- AZGP1 (alpha-2-glycoprotein 1, zinc-binding)
- BAG2 (BAG cochaperone 2)
- BMP4 (bone morphogenetic protein 4)
- C4BPA (complement component 4 binding protein alpha)
- CD300A (CD300a molecule)
- CDH11 (cadherin 11)
- CEMIP (cell migration inducing hyaluronidase 1)
- CFI (complement factor I)
- CPB1 (carboxypeptidase B1)
- CRABP2 (cellular retinoic acid binding protein 2)
- CX3CR1 (C-X3-C motif chemokine receptor 1)
- CXCL1 (C-X-C motif chemokine ligand 1)
- CXCL8 (C-X-C motif chemokine ligand 8)
- DDIT4 (DNA damage inducible transcript 4)
- DEFB4A (defensin beta 4A)
- DHRS7 (dehydrogenase/reductase 7)
- DNAJC12 (DnaJ heat shock protein family (Hsp40) member C12)
- DYRK3 (dual specificity tyrosine phosphorylation regulated kinase 3)
- EDNRB (endothelin receptor type B)
- F12 (coagulation factor XII)
- F2RL1 (F2R like trypsin receptor 1)
- FBLN5 (fibulin 5)
- FOS (Fos proto-oncogene, AP-1 transcription factor subunit)
- FXYD5 (FXYD domain containing ion transport regulator 5)
- G0S2 (G0/G1 switch 2)
- GCHFR (GTP cyclohydrolase I feedback regulator)
- GDF15 (growth differentiation factor 15)
- GEM (GTP binding protein overexpressed in skeletal muscle)
- GLRX (glutaredoxin)
- GPR65 (G protein-coupled receptor 65)
- GPX3 (glutathione peroxidase 3)
- GULP1 (GULP PTB domain containing engulfment adaptor 1)
- HMOX1 (heme oxygenase 1)
- HOXC6 (homeobox C6)
- HSPA2 (heat shock protein family A (Hsp70) member 2)
- HSPA6 (heat shock protein family A (Hsp70) member 6)
- ID2 (inhibitor of DNA binding 2)
- IER3 (immediate early response 3)
- ITGA4 (integrin subunit alpha 4)
- JCHAIN (joining chain of multimeric IgA and IgM)
- LCP1 (lymphocyte cytosolic protein 1)
- LEF1 (lymphoid enhancer binding factor 1)
- LTF (lactotransferrin)
- LXN (latexin)
- LY86 (lymphocyte antigen 86)
- MACF1 (microtubule actin crosslinking factor 1)
- MBNL2 (muscleblind like splicing regulator 2)
- MINDY1 (MINDY lysine 48 deubiquitinase 1)
- MKNK1 (MAPK interacting serine/threonine kinase 1)
- MLLT11 (MLLT11 transcription factor 7 cofactor)
- MMD (monocyte to macrophage differentiation associated)
- MSN (moesin)
- MSX2 (msh homeobox 2)
- NDUFC1 (NADH:ubiquinone oxidoreductase subunit C1)
- NEFL (neurofilament light chain)
- NELL2 (neural EGFL like 2)
- NMB (neuromedin B)
- NTS (neurotensin)
- PAK1 (p21 (RAC1) activated kinase 1)
- PDZK1IP1 (PDZK1 interacting protein 1)
- PI3 (peptidase inhibitor 3)
- PLIN2 (perilipin 2)
- PRAF2 (PRA1 domain family member 2)
- PRAME (PRAME nuclear receptor transcriptional regulator)
- PRKCH (protein kinase C eta)
- PROCR (protein C receptor)
- PTGIS (prostaglandin I2 synthase)
- RARRES1 (retinoic acid receptor responder 1)
- RBP1 (retinol binding protein 1)
- RGS10 (regulator of G protein signaling 10)
- RHOB (ras homolog family member B)
- RHOC (ras homolog family member C)
- RNF167 (ring finger protein 167)
- ROBO1 (roundabout guidance receptor 1)
- RTN2 (reticulon 2)
- S100A7 (S100 calcium binding protein A7)
- SERPINA3 (serpin family A member 3)
- SLC11A2 (solute carrier family 11 member 2)
- SORL1 (sortilin related receptor 1)
- STC1 (stanniocalcin 1)
- STEAP1 (STEAP family member 1)
- STK26 (serine/threonine kinase 26)
- STS (steroid sulfatase)
- SYT1 (synaptotagmin 1)
- TM4SF1 (transmembrane 4 L six family member 1)
- TPD52L1 (TPD52 like 1)
- TRIM2 (tripartite motif containing 2)
- VSIG4 (V-set and immunoglobulin domain containing 4)
- VTCN1 (V-set domain containing T cell activation inhibitor 1)
- WFDC2 (WAP four-disulfide core domain 2)

Decreased expression (35):
BAG1 C6orf62 CA1 CCL18 CD24 CDH2 COL15A1 COL1A1 COL9A3 CRISP3 CXCL13 DSP EIF4G1 EZR FKBP5 FN1 KLF6 LAMP1 MCL1 MMP9 PCDH9 PDGFA PLA2G7 PLEC PMP22
PTGER4 RRS1 RXRA SATB1 SATB2 SCARB2 SDC2 SLC26A2 ZCCHC2 ZNF91
